# Genes Changed In HD Fibroblasts Treated With ZFP-A Vs Control GSE127820

Organism: Homo sapiens
Source: Enrichr library HDSigDB Human 2021
Set type: gene signatures collected for Huntington's disease research
Resource: https://www.hdinhd.org/

Genes (43):
- ABHD15 (abhydrolase domain containing 15)
- BAALC (BAALC binder of MAP3K1 and KLF4)
- BBS5 (Bardet-Biedl syndrome 5)
- CITED4 (Cbp/p300 interacting transactivator with ED-rich tail 4)
- CRYAB (crystallin alpha B)
- CTNNA2 (catenin alpha 2)
- DPP4 (dipeptidyl peptidase 4)
- DTWD1 (DTW motif tRNA-uridine aminocarboxypropyltransferase 1)
- ESYT1 (extended synaptotagmin 1)
- FRMD5 (FERM domain containing 5)
- GALNT15 (polypeptide N-acetylgalactosaminyltransferase 15)
- GLS (glutaminase)
- HINT2 (histidine triad nucleotide binding protein 2)
- HNRNPDL (heterogeneous nuclear ribonucleoprotein D like)
- HTT (huntingtin)
- ISG20 (interferon stimulated exonuclease gene 20)
- KCNJ15 (potassium inwardly rectifying channel subfamily J member 15)
- KLHL41 (kelch like family member 41)
- LAYN (layilin)
- LMCD1 (LIM and cysteine rich domains 1)
- MAB21L1 (mab-21 like 1)
- MEX3B (mex-3 RNA binding family member B)
- MGLL (monoglyceride lipase)
- NADK2 (NAD kinase 2, mitochondrial)
- NAP1L3 (nucleosome assembly protein 1 like 3)
- PAPPA (pappalysin 1)
- PCDH15 (protocadherin related 15)
- PDE7B (phosphodiesterase 7B)
- PHKG2 (phosphorylase kinase catalytic subunit gamma 2)
- PIK3CD (phosphatidylinositol-4,5-bisphosphate 3-kinase catalytic subunit delta)
- PIP4P2 (phosphatidylinositol-4,5-bisphosphate 4-phosphatase 2)
- POSTN (periostin)
- RAB23 (RAB23, member RAS oncogene family)
- RDH14 (retinol dehydrogenase 14)
- S1PR3 (sphingosine-1-phosphate receptor 3)
- SPPL3 (signal peptide peptidase like 3)
- STC1 (stanniocalcin 1)
- STEAP1 (STEAP family member 1)
- STEAP1B (STEAP family member 1B)
- SULF1 (sulfatase 1)
- THAP11 (THAP domain containing 11)
- TP53I13 (tumor protein p53 inducible protein 13)
- YPEL3 (yippee like 3)

Study: GSE127820
